Organism: Homo sapiens
Source: Harmonizome dataset NIBR DRUG-seq U2OS MoA Box Gene Expression Profiles
Set type: drug perturbation
Association: gene-drug perturbation associations by differential expression of gene following drug perturbation
Measurement: gene expression by RNA-seq

Increased expression (5):
RPS21 BLVRB MYL6 RPL35 CCT7

Gene set: BB-78-LT85_0.01uM
Dose=0.01uM (Novartis)
